Gene list: CPC005 HA1E 24H-wortmannin-10.0
Species: Homo sapiens
Database: Enrichr library LINCS L1000 Chem Pert
Set type: genes differentially expressed after treatment with a drug or compound
Resource: https://clue.io/

Up-regulated or higher (171):
ACAD8, ACO2, ADARB1, ADCY3, ALDH1L1, ALG12, ANK2, AOX1, APMAP, APOE, APOOL, ARHGAP33, ARHGEF17, ATF2, ATP1B1, ATP6V0A1, ATP6V0E1, ATXN2L, BTN3A3, C2CD2L, CA3, CA4, CACNB2, CAPN10, CASP6,
CCDC15, CCDC30, CCL17, CCL2, CDC14B, CDH3, CDK13, CHD5, CHUK, CLASP2, CLEC7A, CRK, CRYGB, CRYGC, CTSE, CXCR4, CXCR5, CYTH1, DGCR6L, DGKD, DNAH6, DNM1L, DOCK10, DPF2, DPT,
DTNA, DTX2, DUSP7, DYRK2, ECPAS, EIF3J, EIF5A, ELP4, ENPEP, ENPP1, EXT1, FAM182B, FERMT2, FZD9, GABPB1, GNA15, GNG5, GSAP, GTPBP8, H2BC8, HAVCR1, HAX1, HBB, HDAC6, HNRNPF,
HSPA1L, HTR5A, HUNK, ICOS, ID4, IL12A, IL13RA1, IL22RA1, IL5RA, ILF2, IMPG1, INHBE, INTS9, IPO7, IPPK, IRAK3, ITGB1BP1, KCNA3, KCND3, KCNJ5, KCNK15, KCNK7, KCNMA1, KDM4A, KLHDC8A,
KLHL20, KLHL9, KNG1, KRT5, KRT84, LAMB1, LIN7A, MAPK1IP1L, MAPRE3, MFNG, MISP, MLEC, MPZL1, MRM1, MTCL1, MTHFR, MYCBP2, NPAS1, NPDC1, NPEPL1, NPHP4, NR4A3, NTRK2, OCEL1, PDE3B,
PDGFRL, PGGT1B, PGM5, PIP, PIP4K2A, PPFIBP2, PPIA, PRKX, PRR14, PSMD9, PTPN21, QKI, RABEPK, REEP4, RELB, RFC5, RPA1, RPAP1, RREB1, RTL8C, SASH3, SCCPDH, SNAP25, SPIDR, SYNRG,
SYT12, TAF6, TALDO1, TANC2, TAPBPL, TBC1D1, TERF1, TLR5, TM6SF1, TMEM230, TXNRD1, UBE2C, VIPAS39, WASHC3, WNT7A, WSB2, YME1L1, ZNF329, ZNF492, ZWILCH, ZWINT

Down-regulated or lower (108):
ABHD2 ACKR4 ADAMTSL3 ADCY2 AGTR1 AGTR2 AKT1 AMT AMZ2 ANK3 ANKRD36BP2 AP1M2 APC2 AQP1 ARF1 ARHGAP15 ARHGAP35 ARL4C ARMCX2 ASGR2 ASIC2 ASRGL1 ASS1 AURKA BCAT1
BTC BUB1 CADM1 CCHCR1 CCL5 CD164 CD69 CDC40 CDK19 CDKL1 CDKN2D CENPM CEP85 CFLAR CIB2 CLASP2 CLDN7 CLEC4M CNIH1 COASY COL8A1 COLGALT2 CORIN COX5A CROCC
CRYZL1 CYP20A1 DAG1 DCK DEPDC5 DHRS2 DIAPH1 DKC1 DKFZP547G183 DRAP1 DUS2 DYNLL1 DYNLRB1 ECD EDDM3B EHMT1 EIF3H EIF5B EMC8 EPOR ERAL1 ESS2 ETHE1 ETV6 EVA1B
EXT2 EZH1 FBXL5 FDFT1 FXR1 GADD45B GAPDH GCNT3 GEMIN4 GHRHR GRTP1 HFE HMGCS1 KLF3-AS1 LCK ME2 MICALL1 NKAPD1 NTRK2 POLE2 PUM2 REX1BD RFX5 RNH1 SLC2A6
SLC52A1 SPX SSBP2 STIMATE THAP11 TIMP2 YJU2 ZKSCAN5
